UFC1
Homo sapiens, Harmonizome dataset CM4AI KOLF21J CRISPRi Gene Perturbation Atlas

ubiquitin-fold modifier conjugating enzyme 1. UFC1 is an E2-like conjugating enzyme for ubiquitin-fold modifier-1 (UFM1; MIM 610553) (Komatsu et al., 2004 [PubMed 15071506]).[supplied by OMIM, Mar 2008] (NCBI Entrez Gene Database, 51506)

Set type: gene perturbation
Association: gene-gene perturbation associations by differential expression of gene A following perturbation of gene B
Measurement: gene expression by RNA-seq

Increased expression (284):
CAPN9, SPDYE2B, RGS22, PIGZ, CLEC19A, F10, DPF3, NPIPB8, MEIKIN, BHLHE41, ANXA1, NOS2, MYOM3, DRD2, RGS11, TMEM88, SLC6A3, SHISA3, ATP5MGL, BANF2, CYP27B1, OR10A4, AADACL4, RSPO3, NEU4,
GABRA4, SLC35G5, MYBPC3, ALK, FGD2, MS4A4E, OR52H1, ALOX15, KNG1, TNFRSF6B, TRIM15, GLUD2, NDST4, TNFSF18, C19orf67, SIRT5, FAM216B, IL2RA, FGF3, BMP7, PTGS1, DENND6B, VCX, GYS2, MYL5,
TNFSF9, OXT, SPATA25, SUSD2, CYP4F12, SFTPB, F7, GNAT3, UBA7, KHDC3L, PNOC, RFX6, LBX2, LVRN, OR1R1, MYH1, DUSP9, FRG2C, SRGN, PLCZ1, CEACAM6, OR51M1, VSIG2, PRDM7, GPR85,
HAL, PTH1R, ALDOB, SPATS1, OR56B2, SMIM32, KIF1C-AS1, MYMK, CFAP276, TMEM270, CALHM5, DNAI7, TCIM, SQOR, IRAG2, PABPC1L2B, IL1R1, OR2A2, HHEX, ZNF98, MCEMP1, PIGR, CFHR3, GJA3, TMPRSS11E,
CD6, AGTR1, CD96, NKX2-5, PRB4, GGT6, SAA2, ALKBH6, OVOL1, SPDYC, KCNT1, PRRT4, SH3TC2, TLR1, HAPLN2, PSAPL1, VSX2, MYBPHL, ACTR3C, KRT17, TBPL2, B4GALNT1, GBA3, ABCG8, RSAD2,
BRDT, CLEC9A, PLA2G4D, ZNF479, AGAP2, AMER3, PSORS1C2, NUTM2A, LHX2, OR13A1, CA5A, MAGEB17, MRLN, CT55, EDN2, CFAP47, KLK4, AGXT2, SULT2A1, SHISA8, NPFFR1, TMEM139, OR9Q1, C8B, CPSF4L,
OPRK1, SERPINB12, C22orf42, KNCN, RBM24, CLRN1, KRT222, ART1, SSR3, ZPLD1, CYP2C19, NLRP3, GSDMA, OXER1, RTN4RL1, BTNL3, TCN1, KCNK15, PARP15, MB, PSMA8, PPP1R3G, RNF224, CFP, OR5A1,
HMGB4, ADCY4, ICAM2, MMP3, MT1A, ARHGAP1, EID3, CHRNB1, RPS20, CANX, OSTC, MTG2, ATP5PB, CLU, ZBTB44, ZNF772, RPL9, SLC35F5, SLC44A5, LTAP1, ACTA2, CLDN4, MRPL52, AUTS2, SFT2D3,
MTHFS, GFPT1, RPSA, ATP1A1, SPCS2, FADS1, LRFN2, ANK2, RAD50, ANKRD34B, AFG2A, TMED10, STT3A, MSANTD1, HS3ST5, GSTCD, NGLY1, CALR, CD24, CHPT1, DPH2, TNNT1, SLC38A1, SSR2, HSPB6,
SEC24D, SPTLC2, SEC11A, CAPS2, PLPPR2, FLI1, C7orf78, C11orf16, SFN, EEF1A1, RAB3IP, MKNK1, MGST3, SMG7, SYS1, PNPLA7, NCAPD2, UBE2L6, BAHCC1, ITM2C, SLC39A7, DAG1, EPS8L2, SEC61B, EXTL2,
SLC25A26, AGTRAP, SLC3A2, EMC7, LRRC9, DHCR24, MBOAT2, PPIB, TMED9, AIMP2, CDKN2D, COA7, AHR, KIF21A, RAB31, FNDC3B, SLC2A12, NPTX2, NPIPB4, TMCO1, RPL27, CHRM3, LGALS1, SERP2, CLTA,
FZD2, TMX2, MACROH2A2, PEX5L, TSPAN6, ATP6V0C, FAXC, SLC52A2, COX7A2L

Decreased expression (132):
TM6SF1, FLACC1, HGF, WLS, PPP2R5B, FERMT3, PCDHGB5, ASB14, CEP295NL, COL16A1, NOD2, A4GALT, NPIPB15, USP50, TMEM79, ANGPTL7, TMEM81, ASCL5, ACAN, SGK2, CARD6, ABHD1, COL11A2, PRSS36, SACK1A,
SMIM43, TEX9, CCNI2, LMNTD1, ITGB7, PNLIPRP2, AXDND1, SSC5D, CIMAP2, PCDHGA12, GOLGA6B, RBM17, ACP4, TMPRSS11D, LAP3, FBXW12, CEP350, ZNF862, SAXO1, ATG10, JAG2, KIAA0586, THSD7B, CDH12, AURKAIP1,
NOCT, SYN1, ARHGAP28, NEK9, DNAAF9, REL, GATAD2B, CEP170B, NAA15, FBXO25, NABP1, BICD1, RNASET2, CAMSAP3, CCDC80, UBA1, ING4, DOC2B, MRAP, GRK7, NKD2, SV2C, TNN, RANBP17, C5orf24,
IL18, TTPA, CRTAC1, DDHD1, PIGH, ENSA, ARMC8, DPF1, CCDC68, PRKAR2A, MBTPS1, RP1L1, DHTKD1, RO60, KAT8, TMEM42, CKS2, DCAF10, ZNF83, TAC1, TMEM154, PPARGC1A, CFAP221, UFC1, SCUBE3,
PLEC, PELP1, EFR3A, SETBP1, GTF2A2, ACSS3, ITGB5, AXL, RRM2, TRIM8, RAB2B, ABRAXAS2, MYH11, TIGD6, CARHSP1, CMTR2, CAD, GLO1, ZNF142, SYT10, ZNF696, CBR1, GRIP1, ARPC5, ACYP1,
ARHGAP10, ADPRH, ADAMTSL4, CXCL3, EPB41L3, PHIP, AOPEP
